# CPC006 SKLU1 6H-BRD-K68548958-20.0

Organism: Homo sapiens
Source: Enrichr library LINCS L1000 Chem Pert
Set type: genes differentially expressed after treatment with a drug or compound
Resource: https://clue.io/

Up-regulated or higher (95):
NR2F6, FASTKD5, ISOC1, PMP22, RPL3, NPBWR2, CLEC16A, MRM2, AKTIP, ADCYAP1, LOC145678, ZNF512B, AARS1, HSP90B1, PPP2R5C, ARFGAP1, CLIP1, TXNRD1, ESR1, CH25H, COQ8A, MAP4K1, ARHGAP19, PTK2B, MEIS3P1,
RARB, DEFB1, PATJ, PNLIPRP2, CGREF1, UBR7, SLC30A3, SULT1E1, ITGB3, NBR1, ABHD6, INPP5D, CRTAP, NOX4, ST3GAL6, UBE3B, CD44, NPAS1, DICER1, ADAMTS7, PMPCA, ANXA2P2, DKC1, FGA, TMEM97,
ATP5MJ, MAP2K2, BRD3OS, HDGFL3, PARM1, CALU, DVL1, ADIPOR2, NREP, DGKE, PPP2R5B, IGKC, FRZB, HUS1, ALPK1, ADCK2, PKLR, JUN, ZNF586, BSPRY, KIF5C, NPEPL1, EPS8, ANXA2P1, MARS1,
MELK, ITGB2, GATA2, RETSAT, ZNF362, REEP4, BCKDHB, CAST, COPS8, MLEC, RASGRP2, CFH, HUNK, TGFB2, XK, BCL6, KCNQ2, CSF2RA, STIMATE, NCR3

Down-regulated or lower (75):
- ACTL7A (actin like 7A)
- AICDA (activation induced cytidine deaminase)
- ANAPC5 (anaphase promoting complex subunit 5)
- AP1M2 (adaptor related protein complex 1 subunit mu 2)
- APBB2 (amyloid beta precursor protein binding family B member 2)
- APRT (adenine phosphoribosyltransferase)
- ARID3B (AT-rich interaction domain 3B)
- ARPC2 (actin related protein 2/3 complex subunit 2)
- ASMT (acetylserotonin O-methyltransferase)
- ATXN7L1 (ataxin 7 like 1)
- B3GALT1 (beta-1,3-galactosyltransferase 1)
- BBS4 (Bardet-Biedl syndrome 4)
- BCAS1 (brain enriched myelin associated protein 1)
- BFAR (bifunctional apoptosis regulator)
- BLNK (B cell linker)
- BLOC1S1 (biogenesis of lysosomal organelles complex 1 subunit 1)
- BNC2 (basonuclin zinc finger protein 2)
- C6orf62 (chromosome 6 open reading frame 62)
- CACNB1 (calcium voltage-gated channel auxiliary subunit beta 1)
- CADM4 (cell adhesion molecule 4)
- CCDC33 (coiled-coil domain containing 33)
- CCHCR1 (coiled-coil alpha-helical rod protein 1)
- CD36 (CD36 molecule (CD36 blood group))
- CD55 (CD55 molecule (Cromer blood group))
- CDC5L (cell division cycle 5 like)
- CDHR1 (cadherin related family member 1)
- CEP83 (centrosomal protein 83)
- CLDN7 (claudin 7)
- COL8A1 (collagen type VIII alpha 1 chain)
- CREB1 (cAMP responsive element binding protein 1)
- CRYZ (crystallin zeta)
- CX3CL1 (C-X3-C motif chemokine ligand 1)
- DEGS1 (delta 4-desaturase, sphingolipid 1)
- DHRS2 (dehydrogenase/reductase 2)
- DIAPH1 (diaphanous related formin 1)
- DNAJC12 (DnaJ heat shock protein family (Hsp40) member C12)
- DNAJC22 (DnaJ heat shock protein family (Hsp40) member C22)
- DSCR4 (Down syndrome critical region 4)
- DUSP3 (dual specificity phosphatase 3)
- DYRK1A (dual specificity tyrosine phosphorylation regulated kinase 1A)
- EEF1D (eukaryotic translation elongation factor 1 delta)
- EGFR (epidermal growth factor receptor)
- FAM162A (family with sequence similarity 162 member A)
- FDFT1 (farnesyl-diphosphate farnesyltransferase 1)
- FH (fumarate hydratase)
- GALR3 (galanin receptor 3)
- GP2 (glycoprotein 2)
- GZMK (granzyme K)
- H2AC11 (H2A clustered histone 11)
- HESX1 (HESX homeobox 1)
- HLA-DQB1 (major histocompatibility complex, class II, DQ beta 1)
- HTR3A (5-hydroxytryptamine receptor 3A)
- IL1B (interleukin 1 beta)
- INPP1 (inositol polyphosphate-1-phosphatase)
- IPO13 (importin 13)
- KDSR (3-ketodihydrosphingosine reductase)
- LYRM1 (LYR motif containing 1)
- MBNL1 (muscleblind like splicing regulator 1)
- MTERF3 (mitochondrial transcription termination factor 3)
- NNT (nicotinamide nucleotide transhydrogenase)
- NOSIP (nitric oxide synthase interacting protein)
- OR2W1 (olfactory receptor family 2 subfamily W member 1)
- OXA1L (OXA1L mitochondrial inner membrane insertase)
- OXCT1 (3-oxoacid CoA-transferase 1)
- PHKG2 (phosphorylase kinase catalytic subunit gamma 2)
- PLA2G15 (phospholipase A2 group XV)
- PPP1R17 (protein phosphatase 1 regulatory subunit 17)
- PPP4C (protein phosphatase 4 catalytic subunit)
- PRB1 (proline rich protein BstNI subfamily 1)
- RNMT (RNA guanine-7 methyltransferase)
- RSRP1 (arginine and serine rich protein 1)
- STAT5B (signal transducer and activator of transcription 5B)
- SUGCT (succinyl-CoA:glutarate-CoA transferase)
- TIMM9 (translocase of inner mitochondrial membrane 9)
- ZNF862 (zinc finger protein 862)
